Organism: Homo sapiens
Source: Harmonizome dataset LINCS L1000 CMAP Signatures of Differentially Expressed Genes for Small Molecules
Set type: small molecule perturbation
Association: gene-small molecule associations by differential expression of gene following small molecule perturbation
Measurement: gene expression by L1000 assay

Increased expression (106):
1060P11.3 ABCB6 ABCC1 ABHD4 ADAM9 AKAP8L AKR1B1 AKR1B10 AKR1C1 AKR1C2 AKR1C3 ALCAM ALDH3A1 ASMTL ASNS ATP1B1 BCAP31 BIN1 BRD4 CBR3 CDC14B CDCP1 CES1 CHAC1 CHI3L1
CHST11 CTSL CYP1B1 CYP4F11 DKK1 DNTTIP2 ECM1 ECPAS EMC3 EPAS1 EPHA2 EPHX1 ETV5 FOSL1 FTH1 FZD7 G6PD GABRE GARS1 GATA6 GCLC GCLM GPC1 GPX2 GULP1
HMOX1 HTATIP2 IGLL1 IL6R ITGB5 JMJD6 KDM3A KEAP1 KLF5 KTN1 KYNU LCN2 LMO4 LRP10 LTBP3 MACROH2A1 MAP1LC3B MAP4K4 ME1 MMP3 NQO1 ODC1 OLFM4 P4HA2 PGD
PI3 PIR PKP1 PLEC PPFIA1 PSAT1 RAP1GAP RARRES1 RYBP S100A9 S100P SFN SLC16A3 SLC3A2 SLC52A2 SLC7A11 SLC7A8 SMAD3 SOWAHC SPRR3 SQSTM1 TALDO1 TGFBI TGOLN2 TMEM158
TRIM16 TSKU TUBA4A TXNRD1 UCHL1 VEGFA

Decreased expression (95):
- ADCY1 (adenylate cyclase 1)
- ADH5 (alcohol dehydrogenase 5 (class III), chi polypeptide)
- ARHGDIB (Rho GDP dissociation inhibitor beta)
- ARMCX1 (armadillo repeat containing X-linked 1)
- BCHE (butyrylcholinesterase)
- C3 (complement C3)
- C7 (complement C7)
- CCN3 (cellular communication network factor 3)
- CD200 (CD200 molecule)
- CELSR1 (cadherin EGF LAG seven-pass G-type receptor 1)
- COL3A1 (collagen type III alpha 1 chain)
- COX11 (cytochrome c oxidase copper chaperone COX11)
- CSTA (cystatin A)
- CTSH (cathepsin H)
- CXCL12 (C-X-C motif chemokine ligand 12)
- CYP4B1 (cytochrome P450 family 4 subfamily B member 1)
- DCN (decorin)
- DCPH1 (damage control phosphatase 1)
- DLD (dihydrolipoamide dehydrogenase)
- DMAC2L (distal membrane arm assembly component 2 like)
- DNALI1 (dynein axonemal light intermediate chain 1)
- DPYSL2 (dihydropyrimidinase like 2)
- ELOVL6 (ELOVL fatty acid elongase 6)
- ENPP2 (ectonucleotide pyrophosphatase/phosphodiesterase 2)
- ERBB3 (erb-b2 receptor tyrosine kinase 3)
- ESR1 (estrogen receptor 1)
- EVL (Enah/Vasp-like)
- FAM234B (family with sequence similarity 234 member B)
- GINS1 (GINS complex subunit 1)
- GTPBP8 (GTP binding protein 8)
- HLA-DQA1 (major histocompatibility complex, class II, DQ alpha 1)
- HOXB2 (homeobox B2)
- HOXB6 (homeobox B6)
- HOXC6 (homeobox C6)
- HPGD (15-hydroxyprostaglandin dehydrogenase)
- IFITM1 (interferon induced transmembrane protein 1)
- IFITM2 (interferon induced transmembrane protein 2)
- IFITM3 (interferon induced transmembrane protein 3)
- ISOC1 (isochorismatase domain containing 1)
- KRT81 (keratin 81)
- LGALS3BP (galectin 3 binding protein)
- LOC100505650
- LRRC17 (leucine rich repeat containing 17)
- MANSC1 (MANSC domain containing 1)
- MAPT (microtubule associated protein tau)
- MATN2 (matrilin 2)
- MEIS1 (Meis homeobox 1)
- MGP (matrix Gla protein)
- MREG (melanoregulin)
- MRPL15 (mitochondrial ribosomal protein L15)
- MUC1 (mucin 1, cell surface associated)
- NBN (nibrin)
- NEDD9 (neural precursor cell expressed, developmentally down-regulated 9)
- OAT (ornithine aminotransferase)
- P2RY14 (purinergic receptor P2Y14)
- PBX1 (PBX homeobox 1)
- PCLAF (PCNA clamp associated factor)
- PEG10 (paternally expressed 10)
- PLCB1 (phospholipase C beta 1)
- PLS1 (plastin 1)
- PON3 (paraoxonase 3)
- POSTN (periostin)
- PRKAR2B (protein kinase cAMP-dependent type II regulatory subunit beta)
- PRKCH (protein kinase C eta)
- PSPH (phosphoserine phosphatase)
- PWP1 (PWP1 homolog, endonuclein)
- RFX5 (regulatory factor X5)
- RGS10 (regulator of G protein signaling 10)
- RTN1 (reticulon 1)
- S100A4 (S100 calcium binding protein A4)
- SCGB1D2 (secretoglobin family 1D member 2)
- SCN3A (sodium voltage-gated channel alpha subunit 3)
- SERPINB9 (serpin family B member 9)
- SERPINF1 (serpin family F member 1)
- SLC29A1 (solute carrier family 29 member 1 (Augustine blood group))
- SPDEF (SAM pointed domain containing ETS transcription factor)
- TACSTD2 (tumor associated calcium signal transducer 2)
- TARBP1 (tRNA guanosine 2 -O-methyltransferase TARBP1)
- TBC1D9 (TBC1 domain family member 9)
- TCEA2 (transcription elongation factor A2)
- TCF4 (transcription factor 4)
- TFF3 (trefoil factor 3)
- TFPI2 (tissue factor pathway inhibitor 2)
- TGFBR3 (transforming growth factor beta receptor 3)
- THBS1 (thrombospondin 1)
- TMEM14A (transmembrane protein 14A)
- TNFSF10 (TNF superfamily member 10)
- TRIM22 (tripartite motif containing 22)
- TSPAN6 (tetraspanin 6)
- TUBA1A (tubulin alpha 1a)
- TUSC3 (tumor suppressor candidate 3)
- TYMS (thymidylate synthetase)
- UBE2N (ubiquitin conjugating enzyme E2 N)
- WFDC2 (WAP four-disulfide core domain 2)
- XBP1 (X-box binding protein 1)

Set: BRD-K05331696_-666_MCF7_24.0_h_10.0_um
